# Verapamil_NCI-H2030

Organism: Homo sapiens
Source: Harmonizome dataset Tahoe Therapeutics Tahoe 100M Perturbation Atlas
Set type: drug perturbation
Association: gene-drug perturbation associations by differential expression of gene following drug perturbation
Measurement: gene expression by RNA-seq

Verapamil perturbation in NCI-H2030 cell line (Tahoe Therapeutics)

Increased expression (100):
ROBO2, PM20D1, HSP90AA1, AP2B1, PARD3, PPP3CA, SRGAP1, UBASH3B, TRIO, WDR43, RBM25, TOP2A, CCNL1, ECT2, JMJD1C, P4HB, PAWR, MLLT10, AKAP13, PUM2, CHN1, CDC73, TPD52, PPP2R2A, BCLAF1,
KCNQ5, USP3, MBNL1, FMNL2, SEMA3C, RERE, ZNF292, SYNCRIP, APP, EWSR1, CRIM1, CDKAL1, GNAI1, EIF3A, YME1L1, NEGR1, RBM39, PPP2R5E, NUP153, NCKAP1, COG5, PLOD2, INO80, BMPR1B, TNPO1,
DNAJC1, HSP90B1, NEK7, EIF3B, PSME4, NFAT5, ERRFI1, NCEH1, PCBP2, RANBP9, SRSF11, PRR16, ANKRD28, PLS3, RASAL2, SMURF2, HNRNPC, SRPK2, CFDP1, NQO1, PDE4D, ARHGEF12, ADAM9, TPM3, AP1G1,
SLC38A2, TBC1D8, TAF1D, ERBIN, CNOT1, PDLIM5, MAML3, KMT2C, EIF4B, ABI1, SPOPL, MITF, UBE2G1, NEDD4L, YTHDF3, CSDE1, CHD9, VAPA, NUP58, ADGRG6, CSNK1A1, COBLL1, RAI1, RAD51B, RNF145

Decreased expression (100):
- GAPDH (glyceraldehyde-3-phosphate dehydrogenase)
- VIM (vimentin)
- MT2A (metallothionein 2A)
- FTL (ferritin light chain)
- ERO1A (endoplasmic reticulum oxidoreductase 1 alpha)
- IER3 (immediate early response 3)
- RPLP1 (ribosomal protein lateral stalk subunit P1)
- RPL23 (ribosomal protein L23)
- GRAMD1B (GRAM domain containing 1B)
- S100A6 (S100 calcium binding protein A6)
- RPL35A (ribosomal protein L35a)
- ACTG1 (actin gamma 1)
- TPT1 (tumor protein, translationally-controlled 1)
- EIF1 (eukaryotic translation initiation factor 1)
- POTEF (POTE ankyrin domain family member F)
- RPS8 (ribosomal protein S8)
- TMSB10 (thymosin beta 10)
- HLA-B (major histocompatibility complex, class I, B)
- RPL31 (ribosomal protein L31)
- RPS21 (ribosomal protein S21)
- PITPNC1 (phosphatidylinositol transfer protein cytoplasmic 1)
- RPS27A (ribosomal protein S27a)
- TM4SF1 (transmembrane 4 L six family member 1)
- PABPC1 (poly(A) binding protein cytoplasmic 1)
- IGFBP3 (insulin like growth factor binding protein 3)
- UBC (ubiquitin C)
- STC1 (stanniocalcin 1)
- RPS6 (ribosomal protein S6)
- MCL1 (MCL1 apoptosis regulator, BCL2 family member)
- RPS20 (ribosomal protein S20)
- RPS29 (ribosomal protein S29)
- PYGL (glycogen phosphorylase L)
- IGF2 (insulin like growth factor 2)
- LDHA (lactate dehydrogenase A)
- S100A9 (S100 calcium binding protein A9)
- CALR (calreticulin)
- RPL38 (ribosomal protein L38)
- RPS13 (ribosomal protein S13)
- RPL37 (ribosomal protein L37)
- RPL19 (ribosomal protein L19)
- AKAP12 (A-kinase anchoring protein 12)
- LOC112694756 (uncharaterized LOC112694756)
- S100A10 (S100 calcium binding protein A10)
- RPL28 (ribosomal protein L28)
- HLA-A (major histocompatibility complex, class I, A)
- HLA-E (major histocompatibility complex, class I, E)
- COXFA4L3 (cytochrome c oxidase associated subunit FA4L3)
- CXCL8 (C-X-C motif chemokine ligand 8)
- RPS16 (ribosomal protein S16)
- RPS15 (ribosomal protein S15)
- RPLP2 (ribosomal protein lateral stalk subunit P2)
- RPL9 (ribosomal protein L9)
- SLC38A1 (solute carrier family 38 member 1)
- RPS24 (ribosomal protein S24)
- DOCK5 (dedicator of cytokinesis 5)
- EGFR (epidermal growth factor receptor)
- RPL34 (ribosomal protein L34)
- RPL7 (ribosomal protein L7)
- RPL11 (ribosomal protein L11)
- ASPH (aspartate beta-hydroxylase)
- RPL37A (ribosomal protein L37a)
- TPM1 (tropomyosin 1)
- HSP90AB1 (heat shock protein 90 alpha family class B member 1)
- RPS25 (ribosomal protein S25)
- IL6 (interleukin 6)
- STAT3 (signal transducer and activator of transcription 3)
- LGALS1 (galectin 1)
- HNRNPA2B1 (heterogeneous nuclear ribonucleoprotein A2/B1)
- PKM (pyruvate kinase M1/2)
- RPS23 (ribosomal protein S23)
- RPL27A (ribosomal protein L27a)
- CALM1 (calmodulin 1)
- RPL26 (ribosomal protein L26)
- LMNA (lamin A/C)
- SHANK2 (SH3 and multiple ankyrin repeat domains 2)
- PTP4A1 (protein tyrosine phosphatase 4A1)
- RPL30 (ribosomal protein L30)
- RPS4Y1 (ribosomal protein S4 Y-linked 1)
- RPL39 (ribosomal protein L39)
- RPS11 (ribosomal protein S11)
- DHRSX (dehydrogenase/reductase X-linked)
- HSPD1 (heat shock protein family D (Hsp60) member 1)
- RPL8 (ribosomal protein L8)
- RPL36A (ribosomal protein L36a)
- RCC1 (regulator of chromosome condensation 1)
- MT1X (metallothionein 1X)
- RPLP0 (ribosomal protein lateral stalk subunit P0)
- ASTN2 (astrotactin 2)
- THBS1 (thrombospondin 1)
- RPS5 (ribosomal protein S5)
- TBCA (tubulin folding cofactor A)
- TFPI (tissue factor pathway inhibitor)
- LOC102724023 (glutamine amidotransferase class 1 domain containing 3B)
- MTHFD2L (methylenetetrahydrofolate dehydrogenase (NADP+ dependent) 2 like)
- RPS17 (ribosomal protein S17)
- NAV3 (neuron navigator 3)
- GDI2 (GDP dissociation inhibitor 2)
- RPL12 (ribosomal protein L12)
- SLC25A37 (solute carrier family 25 member 37)
- EEF1A1 (eukaryotic translation elongation factor 1 alpha 1)
